# Synovial Biopsies Triple Dmard GSE97165 1

Organism: Homo sapiens
Source: Enrichr library RNAseq Automatic GEO Signatures Human
Set type: genes differentially expressed between conditions of a GEO RNA-seq study

Up-regulated or higher (250):
SLC2A10 PLA2G12A CZIB DNAAF4 CPE KLF8 UBE2E3 IFT52 CAV3 ADGRA3 COPZ2 TCEAL1 WNT2B UBE2D4 HSD17B13 SETP20 RP11-334E6.2 S100A13 PKIG GS1-124K5.9 TCIM RP11-885B4.2 RND3 ZNF23 CDH18
PABPC1P7 RP11-91P24.1 LINC03042 NBPF1 LRRC28 CDNF CCDC170 GNG12 TBX15 BHMT2 AC090094.1 RP11-548K12.2 SERTM1 KDM4D PRSS35 GJA1 PHB1P7 FAM216B CCN3 CPB1 S100A2 SH3BP5 FAM120C CYSTM1 GSTA4
SMARCA1 OR10V3P TSPAN15 LIMA1 SPAG16 CFAP20 MOBP OR11H4 GPRASP3 COQ7 EID1 PLEKHA5 FKBP7 IGIP PGBD1 CTTN FAM133A PTGR1 TNNC2 FMC1 PDE8A NFS1 FAM13C CNIH3 AC022819.1
HPGDS MKRN5P RBM17P4 EEF1AKMT1 AC009237.2 TMIGD3 GK5 GEM TCEAL4 XYLB PFN2 SEC16B PDCL ANKS6 ZNF501 TSPAN3 MBLAC2 FZD7 RP11-354K4.1 CDKL3 LYRM9 FUBP3 ZNF605 AAMDC ZSCAN26
IFT172 KLHL41 UBXN8 ARL6 CCDC180 DUSP14 PCGF1 FAT1 GNG11 ITGB5 OGN SOHLH2 DIP2C CALD1 C9orf85 RP11-195F19.5 RAB23 CCDC62 MATN2 IFT81 PRICKLE2 RTL8C DNM1P46 TCEAL9 MXRA7
SPMIP2 DCBLD2 AHI1 MAP7D2 CLRN1 PTPRA AK9 EEF1B2P8 TCEAL8 TSPAN7 ZNF133 HOXA10 FADS1 CDC42BPA CCND1 RANBP3L XG GAB2 ACYP2 TRAK2 TCEAL3 EXTL2 SGCD BMERB1 CFDP1
MAGED2 HSPA12A BBS2 GCSH DZANK1 ZNF674 PFDN1 MTFR1L ANKMY2 RP11-446E24.4 CCDC127 MTX3 COPS8 TTC23 SPARCL1 AMZ2P1 HNRNPCP6 TREH PHF7 MAP1LC3C SCHIP1 DCTN3 ME3 RP13-36G14.3 FMO5
PLS3 ARMCX1 RP11-551L14.4 FOXO1 GAMT PIN4 ACOX2 PHLDB1 TCTA ZNF876P BEX3 EMC3 C3orf18 GATAD1 HS6ST2 GAREM1 KIF13A UROD TUFT1 DDIT3 CBX1P1 LAMC1 VXN HLTF HMGB1P35
RPS6KL1 DOCK1 TMEM239 ANKRD50 SLC29A1 LAPTM4A TCEA3 EPB41L2 ADCY8 KCTD7 PIR CC2D2A MYO1B TANC2 NUDT7 SWI5 KALRN ETFBKMT ARR3 ADAMTS3 RP11-482L11.1 C17orf58 B3GALT5 HOXC10 CAPN2
FBXO36 RP11-159F24.2 ERMAP MICU1 PIGC DYNLT2 DST NUPR1 CBX1 CROT DDR2 FBXO32 RP11-468O2.1 NAALADL2 OR7E13P FAM114A1 ARL2 TTC8 KITLG PHYHIPL ZEB1 KCTD3 CYB5D1 LHFPL6 DNAAF10

Down-regulated or lower (250):
TGM2, TMC8, TC2N, RESF1, SNRPGP18, ITGB7, ADAM8, FZD3, UBD, GZMK, HOOK1, TMEM229B, AC006987.4, TAGLN2P1, IL27RA, ZNF672, DISC1, HLA-DOB, NFKBIA, BCL11B, GZMH, THEMIS, DHRS13, PARP11, RAB11FIP4,
FBXO6, CD247, SAMD3, FLT3, NKG7, RP4-809F4.1, SDR42E1, UBASH3A, SPAG4, CCL5, ADGRG5, HRH2, TAF4B, RP11-8H2.1, RASGRP1, AP002381.2, TRGC2, RAB39B, TNFRSF1B, NLRC3, JAK2, FASLG, IL12RB2, CTPS1, ASB2,
BIK, CD1D, ADAR, RASSF5, CCL13, KIF21B, NUAK2, RHOH, IRF4, HERPUD1, BTG2, TMC6, TAP2, CLNK, PTP4A3, CD8B, CD8A, SLC12A7, LLGL2, RHBDF2, CD7, RP4-583P15.14, HAPLN3, ACSL6, EDEM1,
CDC42SE2, TBC1D14, SLAMF7, HELB, TBX21, LGALS17A, PRAMENP, TRBC2, IRF7, FRAT2, XCR1, LCK, GBP4, MTCO1P11, TUBA4A, ASCL2, RP11-666F17.2, TFR2, PTPN7, CD69, CLEC4D, CST7, CCDC141, TGFA, SLAMF1,
ARHGAP26, HLA-F, PLCXD2, ITM2C, TAP1, BEND4, ATP2A3, MPZL3, SLC38A1, FNBP1, ARHGAP45, SINHCAF, CLEC10A, CBFA2T3, SERPINB9, IFNG, RIPOR2, PIK3CD, ITK, RELB, JAKMIP1, TSEN54, PIM2, LINGO3, SH2D1A,
CTSW, IPCEF1, DENND2D, MEI1, CYFIP2, IRF1, TOMM20P2, TPD52, TRAC, RASGRP2, GCH1, TNFAIP8, TBC1D10C, NAPSB, GPR174, CD38, EBI3, ANKRD22, AKNA, AC017035.2, KRT18P57, CD96, ZBED2, HS3ST3B1, MVB12B,
ATP5MC2P3, GCSAM, CXCR3, TNFSF14, PDCD1, PRF1, CD2, CR1L, PIP5K1B, HCG4P11, IL2RG, VSIG1, ZBED10P, PRKCQ, IGFLR1, SECTM1, CCL8, RPL13AP6, ZAP70, PDK1, RASSF4, RP11-402J7.2, GVINP1, ANKRD44, SEMA4D,
TIGIT, MAP4K1, CISH, MAP3K5, RP11-456P18.2, ADGRG3, IL7R, SPECC1L-ADORA2A, S1PR4, IL2RB, ADAP1, ZNF831, GZMA, BTLA, GPR171, COL4A4, GPR132, SUSD3, DERL3, CEACAM4, TRBC1, SOCS1, ITGAL, SIT1, LIMD2,
SLCO5A1, CR1, IL21R, SCML4, SEL1L3, HLA-E, SGPL1, CD5, CORO1A, TRGC1, FCRL6, CH507-42P11.8, DTHD1, PDSS1P1, SPN, SIRPG, SLA2, RP11-161H23.10, CD3E, CXorf65, CD226, SDC3, GZMB, JMJD4, FCHSD2,
CD3D, ETV6, SYTL1, SPOCK2, GBP5, H3C13, TOX, IL18RAP, EPOP, CTC-287O8.1, MARCKSL1P1, GATA3, HEXD, ACAP1, RP11-763B22.3, RAB27A, IKZF3, TMED6, EOMES, PTPRCAP, SLC44A4, TIFA, CD79B, PLCH1, AC104451.2

Study: GSE97165
